Organism: Homo sapiens
Source: Enrichr library LINCS L1000 Chem Pert Consensus Sigs
Set type: genes differentially expressed after treatment with a drug or compound
Resource: https://maayanlab.cloud/sigcom-lincs/#/Download

Up-regulated or higher (243):
HSPA8, MAP7, CENPU, TCN1, LRRC15, LMCD1, KRT19, OLFM4, COMP, IFNGR1, ACAA1, PEG10, PRAME, TXNDC9, MSLN, ABCA3, CLTB, MFAP5, APLP2, RNFT1, SCPEP1, ATG3, ALDH3A2, SLC35A5, SGCE,
EIF2S3, ZNF44, MERTK, AKT1, SCG2, ROPN1B, UBE2H, TUBB4B, CTSH, KRCC1, DEGS1, QRSL1, DPYSL3, LRRC37A3, RRAS2, SPIB, VTCN1, SERBP1, SH3GLB1, CLNS1A, SLC44A4, OAT, PNMA8A, SLC25A1, ADD3,
CARHSP1, ZNF184, VIM, ZNF468, ACTB, GPM6B, SLC31A2, SHB, ATP8B1, PLAU, IFIT1, SMCO4, COL11A1, CALML5, S100A10, HDHD3, OAS1, TLR4, TUBB, MX2, CSNK2B, DFFA, ZNF165, KLK10, CLEC2B,
HBP1, HNRNPF, GGTLC1, ESRP1, TPD52, LAMP3, UBE2C, RRM2, CDC45, MAP3K4, SPP1, LTF, QPCT, DIPK1A, RPL35, COL10A1, GABRP, UNC13B, SLPI, SFRP4, KLK7, DHCR7, ZNF91, GNAS, CHKA,
DCN, ABHD10, SPR, ZNF665, ISG15, RSAD2, GATC, ASPN, PRPF4, EXOSC4, NUTF2, PAX8, U2AF1, TRIM38, PPP1R9A, ASF1B, GTPBP8, DLD, PPL, RBM34, SLC16A1, GASK1B, NRBF2, UNG, RPP38,
FABP7, TMEM255A, ZMAT3, FADD, FOXO1, ACE2, SPINK2, TOB1, RPL36, STUB1, CXADR, ENPP1, VLDLR, IFIT3, GINS4, PDGFRL, CILP, RNASET2, HOXC6, SLC17A5, RARRES1, EIF4G1, TBCB, MGP, CPA3,
EPB41L4B, SAMD9, CCN5, DHRS11, SEMA4A, PROM1, FOXO4, PAPSS2, HLA-B, CFAP20, PEX11A, MMD, TPSB2, GMDS, SLC25A5, ANK2, NVL, ACOT7, GPNMB, PACSIN2, TOMM34, NCK1, ZKSCAN1, EIF5A, SORBS2,
PAK1, TBL1XR1, S100A7, ATP6V0E2, SLC5A6, WASHC4, DTL, CACNA2D2, LPIN1, CDC42EP4, EPCAM, FABP5, THEM6, CXCL14, SPARC, SOAT1, PTPRZ1, CLDN3, ITM2B, RPS5, MARCKSL1, ICAM1, CYP4B1, MRPL39, GPRC5B,
REL, ZNF652, NEDD9, NIP7, OAS3, HLA-A, FARP1, SPOCK1, NPIPB3, FXYD3, AZGP1, JPT1, IFI6, RRAGD, CRK, BPHL, CSTB, HOPX, CTSK, MFSD6, SCNN1A, CST6, NUBPL, PPFIBP2, ITGB6,
NFE2L3, KIT, FBXO2, NFATC3, OASL, ZNF551, MED6, AKAP1, IFI27, RGS13, NR2F6, TENT5A, FRAT2, OTULINL, POLR2I, SLC35F2, REEP1, MX1

Down-regulated or lower (248):
ABCC4, ACTC1, ADH1A, AGR2, AGT, AGTR1, AHNAK, AHSP, AKR1C1, AKR1C2, AKR1C4, ALAS2, ALDH8A1, AMMECR1, APCS, ARG1, ARMCX3, ATP1A2, ATP2A2, ATP2B2, ATP5IF1, ATP5ME, BAD, BAG3, BASP1,
BDKRB1, BEX1, BHMT, BLVRB, C7, C9, CA12, CA2, CA3, CAP2, CD163, CDC25B, CDC42, CDH2, CDO1, CFH, CFHR2, CKM, CKMT2, CLCN4, CNN1, COPS7A, COXFA4L2, CP, CPS1,
CREB3L2, CRISP3, CRP, CSGALNACT1, CSRP1, CSRP3, CTSO, CTSZ, CXCL8, CYP1B1, CYP2E1, DDX3Y, DES, DKK4, DNAJC6, DPAGT1, DRAP1, DUSP5, EFEMP1, EGR1, EHD2, EIF1AX, ELN, EMP3, ENG,
ENO3, EPHA3, EPS8, ERBB4, EREG, ERG, F13B, FBN2, FCER1G, FGA, FGF9, FGL1, FHL1, FKBP9, FLNC, FMO3, FOXD1, FZD10, G0S2, GAS6, GBP1, GC, GHR, GLIPR1, GPX2,
GRB14, HBB, HBD, HEATR1, HLA-DMA, HMBS, HP, HPR, HRG, HSD11B1, HSPB7, IER5, IGFBP1, IGFBP4, IGFBP5, ITIH1, ITIH2, JMJD6, KDM5D, KLF10, KLHL41, KRAS, LDB3, LDOC1, LECT2,
LEF1, LEPR, LGALS4, LMO2, LSM5, LST1, LTBP1, MAGED2, MAN2A1, MAOB, MET, MGLL, MPRIP, MRPS16, MRPS30, MS4A3, MT1G, MUC5B, MYB, MYH2, MYL1, MYL2, MYL4, MYOM1, MYOT,
NAV3, NFKBIB, NIPSNAP2, NNT, NOTCH3, NPDC1, NPTX2, NR4A2, NRP1, NUP58, NYNRIN, OXTR, P3H2, PAN2, PDGFC, PENK, PF4, PFKM, PFN2, PHLDA2, PIR, PLCB1, PLCL2, PLP2, PPBP,
PPP1R3C, PPP3CB, PRDX4, PRKCB, PRKCQ, PSTPIP2, PTGS2, PTP4A3, PTPN13, PYGM, RAD23B, RAP2B, RASA1, RASGRP1, RBP1, RHOBTB3, SACS, SAMSN1, SCD5, SERP1, SERPINB1, SERPINB2, SERPINE2, SERPING1, SETBP1,
SIK1, SIRT3, SLC16A2, SLC2A1, SLC38A1, SLC6A1, SLC6A8, SLC7A1, SLC7A11, SLCO1B1, SLN, SOCS2, SPP2, SRGN, STC2, SUN1, TAF15, TAL1, TBC1D4, TCTN2, TDO2, TFF3, TFPI, TGFBI, TGM2,
TIMM9, TMEM14B, TNC, TNNI2, TOP2B, TP53I3, TPBG, TPM2, TPM3, TSPAN5, TWF1, TYROBP, UBE2E1, UBQLN2, UGCG, UGT2B4, USP48, USP7, VCAM1, VCL, VEGFC, YME1L1, ZMYM2

Gene list: Heptaminol
